VX 39793 human GSE33606 sample 3376
Homo sapiens, Enrichr library Drug Perturbations from GEO

Study: GSE33606
Set type: genes differentially expressed after treatment with a drug or compound
Resource: http://www.ncbi.nlm.nih.gov/geo/

Up-regulated or higher (233):
ZNF432, UGT2B28, PRG4, PGLYRP2, TMEM45B, CA5A, GFPT1, AMY1A, UGT2B17, MBNL3, CFH, KLKB1, PBLD, THSD7A, ACOX2, GPER1, CNGA1, SLC22A9, MTERF2, KNG1, G6PC1, PLPP5, ETV2, TNFSF10, ABCC6P1,
DIRAS3, WFS1, LOC154761, ZNF682, CYP4F3, HRG, LOC400099, CRELD2, LOC100130232, LINC00543, KRT222, CYP1B1, SERPINF2, AGXT2, UGT3A1, MBL2, ANKS4B, SLC27A3, TMEM163, PLA2G12B, NR4A2, AGXT, C3orf85, C8A, NUCB2,
UGT2B15, NRTN, XDH, LOC100506935, ZNF680, HPN, OSGIN1, LOC728903, PON3, PLGLB2, KBTBD4, RNASE4, GCHFR, SLC17A1, ATP6V0E2, WNT5A, CFAP184, N4BP2, TMED7-TICAM2, ZNF652, CYP39A1, THAP5, TF, SERPING1, CLRN3,
C2, F13B, DMGDH, TIPE1, LIME1, ARRDC4, GADD45G, CYP4X1, DNAJB9, SLC7A9, LONRF2, DENND2C, SDF2L1, SLAIN1, PDIA4, SLC25A47, SERPINA7, CPS1-IT1, LOC100506979, CRNDE, C1R, CYP1A2, NPY6RP, PIK3R1, SGK2,
TSPAN8, CYP7A1, MT-ND6, APOF, CA2, RGN, AFM, APTR, CD302, C8B, RELN, ADGRG7, LOC145837, CRP, LOC100507389, TSPAN12, C1orf53, CFHR4, C3P1, LOC100507603, CLGN, ITIH1, CFHR2, PON1, GNMT,
PAIP2B, PLG, C4BPA, LOC100287896, ABHD15, SEL1L, ICAM3, ASGR1, SLC51A, SOWAHA, FICD, OLFML1, GBA3, RAPGEF4, SLC2A10, APOM, MTTP, VTN, ADH1A, FBXO16, DNAJC28, C8G, KHDC4, STOX2, CYP4A22,
ERO1B, GPR88, GAS2, CFHR5, SPARCL1, GIPC2, IFT70B, SALL1, TTPA, ENPEP, ZNF385B, SLC17A2, C2orf72, F9, ZNF275, SLC17A3, TMED6, SERPINA10, LRG1, VSNL1, HEY2, NR3C2, SLC38A3, ID2B, LRRC19,
S100P, GRAMD1C, TMEM117, MISO1, ONECUT1, OTC, CYP4F11, RNF148, MCHR1, CPN1, CNNM2, HYOU1, RDH12, ADH1C, ITIH3, KHK, C9, SULT1E1, KCNJ8, SLC16A10, SLC16A14, BEX5, ADH6, SKIDA1, GLYAT,
LINC00526, ADORA2A-AS1, IDO2, GPR146, CCR6, XK, SEC11C, LOC727916, CPE, HJV, THRSP, GLTPD2, GUSBP15, PLGLB1, SLC6A1, PALM3, DPYS, SERPINC1, ENTPD7, CADPS2, FOXA3, MAB21L3, HCP5, MIR22HG, FAM169A,
LPA, RAB7B, ALDH8A1, SHROOM2, PDIA3, CYP1A1, PLAAT4, LRRC31

Down-regulated or lower (367):
PAM, ANKRD1, ELF3, PLAT, CPVL, C12orf75, ATP2B4, FRMD6, TRIP13, SOX4, SPNS2, PALM2AKAP2, BEX4, C3orf52, IER5, ENC1, MITF, ERICH5, MIR21, DEPDC1B, IFI27, TNFAIP8, RBMS1, ETS1, MS4A4A,
GPR183, NEXN, AREG, MARCKS, SINHCAF, HSPB1, DGKH, FLNA, LAMB3, GLIS3, AXL, IGSF6, RUMY4, CCN2, ZBTB21, ADA2, C1QC, GPNMB, RUSC2, P2RX5, UGCG, IL7R, MELK, C1orf116, OLFML2B,
ANKRD2, KRT81, TIMP3, MYADM, KIF15, EPHA2, PROSER2, DSG2, CRIM1, FBLN5, CCDC9B, ANXA8, TMEM158, FHL2, FGL2, IGF2BP2, FABP5, GPR65, PLA2G4A, RNASE1, RHOF, EPSTI1, MCAM, PTPN14, ITGA5,
FKBP1B, CCND1, CNN2, CCL20, SGK1, ID3, TAGLN, TIMP2, FERMT2, CYP26A1, ZEB1-AS1, C1QA, MMP9, PPL, HS3ST2, ALPK2, HERC4, LOC101928505, IL18, SERPINE1, CHIC2, CYTOR, BMP2, EVI2A, ADAMDEC1,
ACP5, OXTR, CPED1, PRAG1, SYTL2, MS4A7, OSBPL3, EDN1, FADS3, LAPTM5, IFI16, DUSP5, PPP1R13L, RRAS2, INHBA, RCSD1, ELOVL7, GPRC5B, ABTB3, CEP55, PWWP3B, TM6SF1, IP6K3, DKK1, ACE2,
HLA-DRA, DNAAF9, ARHGAP18, HES4, MYH9, FCGR2B, HAVCR1, NTN4, SLC22A5, VSIR, ARSJ, DAB2, TRBC1, SFN, SRGN, BHLHE40, LBH, CHST9, CDC20, PEA15, ITPRIP, TPX2, LXN, LMCD1, COL4A1,
CAV1, IER3, KLF7, GLIPR1, PMEPA1, ITGA3, PRC1, PTPRC, LAMC2, PDGFC, MPEG1, VGLL3, MYOF, TYROBP, MNDA, AMOTL2, LOC100507511, SLFN11, KRT7, HAMP, CCNB1, SASH3, ARHGEF3, NCF2, FABP4,
LTBP1, MRC1, S100A2, IQGAP1, MATN2, MMP12, UBASH3B, CORO1C, SDS, KRT80, POLR1G, EMP1, ANGPTL4, LOC286297, IL10RA, GPR34, DHRS9, MST1R, VEGFC, TPM4, FRMD3, TGFB1I1, MS4A6A, TNFRSF21, CUX2,
CYAT1, DLGAP5, CCR1, C3AR1, RAI14, TLR4, CLIC4, STK39, C5AR1, CXCL8, ANXA3, FLNC, INSC, CRCT1, ITGA2, ANXA1, FLRT3, VSIG10L, CCL18, EPB41L3, SAMSN1, SMAD3, IGHG2, CCN1, GIMAP4,
WEE1, AMIGO2, SCN9A, CD52, NABP1, HLA-DMB, FOSL1, EMP3, ILK, TMEM139, NCAPG, FAM24B, CITED4, ADM, SOCS2, KRTAP2-3, TUFT1, SLAMF8, SLA, CCN4, IRS2, PTX3, FMNL2, RASSF2, FILIP1L,
CTNNAL1, FLNB, C1orf162, JADE1, FPR3, EVI2B, SMURF2, CXCL6, THBS1, GPRC5A, PLK2, BICC1, LOC158402, RNASE6, RRM2, SMS, CLEC10A, CCL2, HLA-DRB1, MGLL, CDCA3, HPCAL1, AKR1B1, TGFB2, SLC7A7,
TSPAN5, FJX1, LPCAT1, TUBA1A, CENPK, PDLIM1, UCP2, PDZK1IP1, LY86, KIF20A, CDH2, STK38L, B3GNT5, CGN, CXCL1, FSTL3, THSD1P1, FSTL1, S100A4, HCLS1, PTGER2, DIAPH3, SLC31A2, RETREG1, C1QB,
IFI44L, FGR, CSF2RB, GPX8, AIF1, GEM, CAVIN1, AKAP12, BCL2A1, NUAK2, CREB5, TMEM51, KHDRBS3, PLA2G7, CENPE, HSPB8, THBD, STAT4, LGALS1, SLC35F2, VSIG4, SPSB1, ZYX, PMAIP1, ARHGAP15,
MAFF, BASP1, LYZ, SNAPC1, SEMA3C, COTL1, DEPDC1, ID1, GBP1, TXNIP, VSTM2L, RRAD, ZNF367, ADORA3, KCTD12, PFKP, ASAP2, CRYBG2, DBNDD2, FGF2, HMMR, FCER1G, DENND1A, HEG1, LOC100509635,
KLF5, HSPA6, C11orf96, HCK, G0S2, MELTF, CDKN2B, GALNT15, MLKL, MBNL1-AS1, PRSS23, CDA, ANLN, RHBDF2, NDC80, HLA-DRB3, CD163
